GTF2A1L
Homo sapiens, CM4AI KOLF21J CRISPRi Gene Perturbation Atlas, Harmonizome

Up-regulated genes (251):
OR13A1, GABRR1, DNAJC25, IL22RA1, HTRA4, TGM3, SLC38A9, HAO2, MRPL53, OPRM1, SLC25A34, CLDN9, AXL, SCRT1, GREM1, LGALS4, TNFSF8, LCN1, CERKL, TMEM235, FIMP1, APOA2, TUBA4B, H3-7, MYH4,
PI16, MOV10L1, ARMS2, TMEM212, ARMC12, CHRND, GPR62, NT5DC4, PMP2, CBLN3, SP5, OAS2, PLA2G2A, ABCA8, BATF, TEX53, PSG9, C22orf42, LAMB4, KCNT1, EVPL, DNASE1L2, PPP1R14D, RASA4, PAX9,
SSTR5, GRAPL, PHOSPHO1, TNFSF4, TMPRSS7, ACTL8, ZNF618, KCNJ1, KCTD21, MISP, WFIKKN1, FAM25C, C11orf91, KLF2, TSPAN1, CLEC18B, ESR1, PCDHGA3, GABRR2, IHH, TAS2R4, TLR8, FBXO5, ARHGEF35, TEKT2,
CABP4, ASTL, ACTL7A, B3GALT1, RTL5, SLC38A3, OR13H1, ASB9, GARIN6, FRK, TSPO2, PDIK1L, AGR2, CDH5, RNF13, CATSPERH, PRDM14, PGD, EFCAB12, KLHL41, TUBA3E, NAT9, ELAVL4, NBEAL2, PLGLB2,
OR9Q1, DOK2, PMFBP1, DBX2, COL19A1, GPR83, ANKRD66, KLHL34, FAM216B, KHDC3L, SLC6A20, CLEC2A, DGAT2L6, CBLIF, DUSP22, MLANA, GJA4, SULT1B1, RGS9BP, OR2AP1, ZC3H11D, PCDHB5, GJC1, RPEL1, LYZ,
FCMR, ALX3, SLC10A6, RHOXF2, XCR1, ST18, SLCO1C1, PSAPL1, ZNF705D, PLCZ1, FAM9C, ANKRD30A, EIF2B3, GGN, OR10A2, CRISP2, RAG1, S100B, PHACTR3, TRIP6, ZNF366, ROM1, KCNH3, SNAP25, OTUD6A,
ADIPOQ, WNT2, SMARCA4, CDSN, PAXBP1, SH2D4B, ANKK1, CWC15, GJD3, PRKACA, PRB1, OR13G1, TRPC5OS, UBA7, BANF2, GOLGA8T, SLC22A8, RTF1, ZSCAN5B, GALNT15, SUN3, FAM90A26, PADI6, PRR35, RGS11,
OR2B6, PXYLP1, PTGDR2, RGPD3, SPDYE9, GLP2R, KRT15, TMEM132C, SCG2, FGF9, PDE8A, YPEL1, CCDC187, CD36, LRRC46, OTOP2, CCDC9B, TMEM244, FAM135B, HES7, DSG3, SLC15A4, WFIKKN2, RETNLB, SLC17A8,
CD209, ADGRF5, FOLR3, TTK, AASS, ZNF831, CFLAR, S100A1, RGS4, KCNK3, H1-6, GARIN4, GBP3, FGF10, RAB44, ZNF329, CEMP1, VMO1, PDILT, GZMM, PRCC, HMOX2, ZSWIM2, GFAP, ABCA6,
MS4A12, MYOC, CHIT1, COPZ2, PRND, FBXW9, BMP8B, ETV5, ARHGEF38, TDO2, TAS2R10, IRX4, ACSM5, CYP2D6, MUSTN1, SLC4A1, ARFGEF1, RBM24, F5, CKM, SCN2B, IL17REL, SDHAF2, WDR87, RASD1,
AREL1
